Cytokine: WNT3A
Organism: Homo sapiens
Source: CytoSig, expression response to cytokine treatment

Most responsive genes, best first:
- Up: CYP1B1, QPCT, LBH, TNC, MAP1B, FAM171A1, ARL4C, ALDH3A2, KDM7A, DRAM1, LEF1, FAM110B, POLD4, BCL2L1, MCC, GPX3, RYBP, KRT10, SCRG1, TBL1XR1, PDP1, PHLDA1, RCAN3, VAMP2, AQP3, TUBD1, CHFR, RAP2B, GPR161, MAFG, POLI, LIMK1, PTGER2, CTSB, PPFIBP1, THBS3, DEF8, TMEM45A, ITPKB, IVNS1ABP, CEP112, ENO2, NFAT5, LMO7, ARL8B, ARID5B, VEZT, PPFIA1, PDLIM5, B9D1, FAM89B, SLC25A36, SPHK1, WDR5B, FTSJ1, RB1, BTG3, SERPINE2, MAP3K1, AP4S1, HSF2, EMC6, SERGEF, CLDND1, SOWAHC, DOHH, SLC25A28, FER, ACVR2B, PERP, APOBEC3C, RAB11FIP2, CDC14B, ARHGAP32, NPM3, DCLRE1C, SOX4, ASAP1, IGSF3, BRMS1, DUSP4, PPCS, BMP8B, DCLRE1A, SOS1, LAMB1, CTNNAL1, TIAM1, PEX2, CSRNP2, SEMA6C, ARG2, SRSF8, UAP1L1, KLHL9, SLC39A8, CCDC134, PIGB, HHAT, MKI67, KCTD9, TMEM134, ZNF45, LBR, B3GAT3, ING3, TTC30A, LRP12, MBIP, B3GALNT1, TRAF5, KCNC4, WBP1L, RHOQ, UBL5, ZFP36L2, RBM4B, CDKN3, CHST11, AP1S2, B4GALT1, TOR1A, PCBP4, CHEK2, WWC3, PAPPA, MATN3, CDC42BPB, ADORA2B, DENND5B, CD2BP2, SGPL1, CALD1, MAML1, DCBLD2, NRIP1, DCTPP1, STAT2, BET1L, KDELR3, MECOM, NUDT11, NUFIP1, TEAD1, FYN, ZNF354A, ZNF358, SMUG1, TWSG1, FAM20B, TAF12, IFRD2, PCOLCE, RAD51, TSPAN13, CENPA, ARL4A, CTDSP2, DHRS7B, ZNF711, ARHGAP6, WWTR1, LRRFIP2, CELF2, YPEL5, GTPBP2, SAC3D1, RBM12B, TERF2, GFER, ZC2HC1A, MDM4, SYNCRIP, NPAS2, RMI1, PBXIP1, ARMC7, CSGALNACT2, PPP1R3D, EDN1, RANBP6, ZCCHC14, FOXO3, CABIN1, PRDM4, PDE4D, UBE2E1, EFEMP2, ANXA2, PIGV, BRD1, ADPRH, AGTPBP1, SERPINI1, FGD6, SGCB, FADD, TACC1, FXR2, CRIP1, CASP3, UBE2D2, IGFBP4, KLF6, HILPDA, ZNF428, ATP1B3, TCF7, TBC1D2, TOM1L2, PLPP1, PAAF1, HP1BP3, RAPGEF6, PMM1, MED1, PTPN12, MED27, SLC6A8, EHD4, NRSN2, TELO2, MKKS, VCPIP1, HECTD3, YAF2, FAIM, SERPINB1, BBOF1, ADAM19, TMEM9B, CNIH1, CYB561D2, ZKSCAN1, ZNF362, CDK5, PDGFA, KCTD20, PLXNA2, IGBP1, IFNGR1, RRAGA, ZNF230, CDK19, SLC10A3, ZNF224, LZTR1, MAVS, SDC3
- Down: PIM2, LMCD1, ABCA1, RGS2, POLR3K, IRS2, PLPP3, ALDOC, ETV1, RND2, TASP1, SPR, JUNB, UTP18, AEN, GPD1L, TRIM24, SCAPER, PFKM, PEX5, RCAN1, TMEM208, BEX1, FAM13A, DDRGK1, CITED2, RFTN1, EPS15L1, CHKA, IFI6, HS6ST1, ANGEL1, DCAF13, DDIT3, METTL7A, MT1X, PHLPP2, SAFB2, MLF1, AFG3L2, RRP15, SEC24D, POLE3, STOM, UBL3, WDR43, CHCHD3, PER3, DNAJB4, UBL4A, NDRG1, PIH1D1, SLC35F2, LRRC47, RUVBL1, PXMP4, SUPT3H, TAPBPL, ZNF219, FHL1, ZNF767P, KPTN, DNAJA2, ZNF394, MT1F, ETS1, TUFT1, SRRT, DCTN4, FJX1, FABP3, BTN3A1, THAP3, MSMO1, IFNAR2, KIF20B, PDCD11, MRPL49, TNNC2, PIGH, ARHGEF6, SLC39A14, PCID2, ZNHIT6, DUSP1, STK10, CD2AP, EIF5A, TSPYL1, GCDH, HIBCH, PTDSS2, STX12, MAP3K7CL, REL, WDR12, ATP11B, MAPKAPK5-AS1, SSX2IP, SDC4, OSBPL10, IRF1, PSMC5, TRIB2, TAF4B, GSTO1, PUF60, NCAPG, DIXDC1, SSBP1, PAPSS2, NIPSNAP1, PEX11A, PPP1R26, ZSCAN2, GRPEL1, RAI14, RDH11, MT2A, GTF2F2, EIF3D, ISOC2, REPS2, IMPDH2, ZNF174, GFM1, CREB3L1, ZMIZ1, LPCAT1, WDR60, ASB13, TNS1, TIMM44, ROGDI, MRPS28, TYW1, TRAFD1, ARHGDIB, VPS50, DLG3, XYLT2, NLE1, VCL, BLVRB, DLK2, ZNF668, ARHGEF18, ZNF329, RPS27A, ZBTB44, POLR1E, INSIG1, FAM98A, CCDC47, AVPI1, TBL3, MYEF2, DDX41, LPIN1, PNISR, TPM1, RAD51AP1, PLA2G4C, TRAPPC2, WDR77, CDC42, EHD1, PDSS2, MTHFD1, METTL18, CDK12, ZMAT5, TXNDC15, MRPS22, CANX, CYB5A, DHRS1, ABAT, MRPS12, BECN1, DUSP3, TEX10, METRN, NONO, COA4, B9D2, HLF, NR4A2, KIF16B, RRAS2, SNX2, TFE3, NLK, ECHDC2, AATF, BMS1, TMEM87A, JARID2, CDC42EP4, NGDN, PSIP1, KDM4C, MTHFD2, HSPBAP1, RHOG, ZMYND8, SOD1, TPM3, SLC38A2, NOTCH1, MKNK2, PKNOX1, ADD3, ZRSR2, ORC4, MAP2K1, CSTF3, ZNF267, BDH2, RAE1, IDH2, NFS1, NOC4L, IFT122, UNG, PPRC1, MAGEH1, MAP2K2, ICE1, P4HTM, CXXC1, NFKBIA, RCL1, PHF20, ANK1, STX4, RBM25, SRPRB, FGFR4, DHCR24, ZNF552, MLEC, IL13RA1, APMAP, NXT1, POLR1B, EIF3B, STARD13, PEPD, LTA4H, RNF167